Ar-Erg Co-Mediated Interactome Defines GSE54946 1
Homo sapiens, Enrichr library RNAseq Automatic GEO Signatures Human

Study: GSE54946
Set type: genes differentially expressed between conditions of a GEO RNA-seq study

Up-regulated or higher (250):
AAMP, ABCA2, AC012314.1, AC012314.2, AC012314.3, AC012314.4, AC012314.5, AC012314.6, AC074141.1, AC090498.1, ACP3, ACSL5, ACTB, AHCYL1, AHNAK, ALDH18A1, ANKIB1, ANXA5, APOD, APP, ARF3, ARFGEF3, ARPC1A, ARPIN-AP3S2, ATG2A,
ATN1, ATP5F1B, ATP6V1G1, BCAM, BIVM-ERCC5, BTF3, BZW1P2, CALM3, CCNI, CD81, CDH1, CLSTN1, CMPK1, CMTM4, CNBP, COPA, CRISP3, CSDE1, CTDSPL, CTNNA1, DDAH1, DDOST, DGCR6L, DNAJC25-GNG10, DOCK1,
DOP1B, DPP7, DSTN, DYNC1H1, ECHS1, ECPAS, EEF1A1, EEF1A1P5, EEF1A2, EEF1B2, EEF1D, EEF1G, EEF2, EIF2S3, EIF3L, EIF4H, EPCAM, EPPK1, EZR, FAM3C2P, FBL, FGFRL1, FKBP8, FTH1, GANAB,
GAPDH, GCN1, GDI2, GHITM, GLO1, GNAS, GNG12, GOLM1, GPX4, GRN, GTF2IP4, H1-0, H1-10, H3-3A, HADHA, HDGF, HEATR5B, HERC2P2, HMGA1, HNRNPM, HNRNPUL1, HNRNPUL2-BSCL2, HSD17B4, HSPA8, HSPA9,
HTATSF1, HUWE1, ILF3, INTS1, IQGAP1, IQGAP2, ITM2C, JUP, KDELR1, KHSRP, LRP1, MAL2, MARCKSL1, MCCC2, MDK, MED12, MTA1, MTRNR2L11, MTRNR2L6, MTRNR2L8, MYL12B, MZT2B, NCOA1, NDUFV1, NONO,
NPIPB3, NT5C2, NUMA1, OGT, PABPC1, PEBP1, PGD, PI4KA, PKD1P5, POLR2J2, PPP3CA, PRDX5, PRKCSH, PRKDC, PRPF8, PSAP, PTBP3, PTPRF, PTTG1IP, PXDN, RAB1B, RAB6A, RAB7A, RACK1, RAPGEF1,
RHOA, RHOD, RP11-371A22.1, RP11-572P18.1, RP11-641D5.1, RP11-673C5.1, RP11-777B9.5, RP11-903H12.5, RP11-958N24.1, RPL10, RPL10A, RPL11, RPL12, RPL13A, RPL18A, RPL19, RPL21, RPL22, RPL23AP42, RPL26, RPL27, RPL29, RPL3, RPL30, RPL32,
RPL35, RPL36, RPL39, RPL4, RPL41, RPL5, RPL7, RPL7A, RPL8, RPL9P8, RPLP0, RPLP1, RPLP2, RPS10, RPS10-NUDT3, RPS11, RPS12, RPS13, RPS15, RPS17, RPS18, RPS19, RPS2, RPS21, RPS23,
RPS24, RPS25, RPS27, RPS27A, RPS28, RPS28P7, RPS3A, RPS4X, RPS4Y1, RPS5, RPS6, RPS8, S100A10, SACK1H, SCAF1, SCARB2, SF3B6, SLC25A5, SLC25A6, SLC39A6, SLC44A4, SNRNP200, SNRNP70, SNX3, SPATA20,
SPON2, SRP14, SRP9, SRRM2, ST13, STRAP, SYPL1, TLN1, TMBIM6, TMEM123, TMSB10, TPD52L2, TRIM28, TWF1, USF2, VAT1, VDAC1, VEGFB, VPS51, WASHC1, XRCC6, XRN2, YBX1, YWHAE, ZNF664

Down-regulated or lower (250):
SLC39A5, SLC10A1, ZC3H11D, C6orf52, B9D1, TRNAU1AP, RP11-124D2.7, MTTP, AKAP3, MYRF, DPPA4, ZNF79, GBX1, C3AR1, MEMO1P1, COMP, SIAE, PCDH12, IFFO1, NFE2L3, SIRT5, IL23A, IL18BP, BNIPL, PMS2P7,
HEATR9, TMA16P1, H4C8, CIMAP1A, ITGB7, TRIM41, CTB-16J4.1, RGS20, WDR74, MTND1P9, MCCD1, MAP3K12, RFTN2, LBHD1, GLT8D2, NRG4, SULT1B1, ADGRE3, PEX39, CIMIP2A, LGI4, TTLL9, AC004980.7, LRRC57, RPP14,
POU1F1, BEST1, TCF7, CYSLTR1, C1orf56, SAXO1, TTLL13, TMEM182, GFI1B, LRRN4, KLB, MIP, ITIH2, CA5A, HTN1, CTC1, MRPL22, THRSP, CMB9-22P13.1, LRRC7, SACK1E, SLC6A4, GPR179, RP1-34B20.21, PSMC3IP,
EGR2, NANOS1, KCNMB3P1, SHANK1, EFEMP2, PRSS12, HIGD2B, GRAMD4P3, PHKA1P1, TEX2, AL135745.1, FTO, AC008810.1, HINT3, H4C3, LILRA5, GGN, CFB, WDR38, GJB7, MTND5P28, HES7, FCGR2A, OGFOD1P1, H4C15,
MAP6D1, ASTE1, PROX2, TMEM255A, MTO1, PABIR3, CSKMT, H2AC12, MUC6, AC109486.1, CMC1, AMT, ORC6, GSG1, KLLN, EPB42, PKIB, WDR5B, MPLKIP, GPR151, PHLDA1, MAP1A, USP44, CD80, ARHGAP22,
P2RX5-TAX1BP3, NLRP7, AL136097.1, KLF2P4, RFESD, PIPOX, OR7E94P, CFAP276, RP11-434D2.9, PKLR, WRAP53, ATP2B3, CFAP54, SPP2, C1GALT1P1, RWDD2B, AC111200.2, COX6B2, LY75-CD302, TM4SF20, TSLIG1, TRIM22, NOS2, GNRHR2, PIANP,
RARB, WDPCP, PKD2L2, H4C5, OR4A14P, SINHCAFP3, RASGRP4, RP11-763B22.3, ITGA11, PARP15, SHOX2, ISLR2, DNTTIP2, AP000721.4, RPS6KL1, WASHC2FP, CSPG5, H2AC19, HAS3, RP11-153I24.5, SNX32, BCDIN3D, TMEM45A, PKD1L3, PPP1R27,
DKK3, FOXD4L5, MGAT4C, CLN5, SLC2A4, RP11-697E2.6, RP11-453E17.4, RPL7P42, SCAND3, IER5, FOSB, MEIOC, TMEM107, GPBAR1, HAMP, TGM4, DBIL5P, GP1BA, NDUFS7, BTBD18, FAM20A, SFT2D3, RND3, GPR61, PHOX2A,
FHL2, B3GNT4, TUBB1, H2BC8, AC004813.1, PRG4, ATP10B, KLKP1, RBKS, TNFRSF1A, CRYBA1, UGGT2, RP11-85D18.1, FAM217A, SPATA31G1, XKR9, AC025335.1, NEDD4, C4orf36, EYS, H4C2, PTGES3L, CA14, GPR37L1, AL358852.1,
RNF32, NEUROD4, SACK1A, ITGB1BP2, RPL21P44, APOC4-APOC2, KCNE4, RP11-162G10.1, SHOX, DNAJB4, RP11-437B10.1, DRC9, RP5-935K16.2, GSG1L, MORC4, MEGF11, RHOF, C20orf144, GGCX, RPL15P4, FAM218A, SPHAR, ZC3H10, DIPK2A, RP11-290L7.5
